CPC006 MCF7 24H-parbendazole-0.31
Homo sapiens, Enrichr library LINCS L1000 Chem Pert

Set type: genes differentially expressed after treatment with a drug or compound
Resource: https://clue.io/

Up-regulated or higher (71):
ACAA2 ACSBG1 ADAM17 AGRN AKIRIN2-AS1 AKR1A1 ALG12 AP1S1 ARHGAP26 ARID4B ASMTL BCLAF1 BIRC5 CAPN10 CASP1 CCND2 CDC42EP4 CDK10 CEP104 CEP76 CHAC1 CHD8 COPZ1 CREBL2 DNAJB4
DTX2 DYRK2 ECEL1 EI24 EIF2B3 ENDOU FAM234B GMDS H2BC4 HACL2 HTR3A IFNW1 INKA2 INO80B INTS9 ITGA5 ITGB2 L1CAM LOX MBNL1 MEAK7 MIS18A NCR1 NPAT NR0B1
NR0B2 NRG1 NTS NUP98 OTOF PGAM1 PNLIPRP2 PNP RABEPK RAD50 RBM42 RFC5 RPS6KB1 SGF29 TAF1A TAFAZZIN YME1L1 ZNF783 ZNHIT2 ZSCAN12 ZYX

Down-regulated or lower (50):
CDC42EP1, TMEM267, BTF3, DUSP3, ABCD1, CMA1, MBTPS1, CD3G, FAM120A, JADE2, CALCRL, H2BC5, ACTB, BBLN, CD7, WASF3, CDK4, FOLH1, ERBB2, ALDH3B1, BHMT2, RBM15B, LAGE3, MYDGF, RPL39L,
ELAVL1, ALDH18A1, CD6, RAI14, NALF2, FBXO5, TP53BP2, GPLD1, TM9SF3, WIPF2, TOPBP1, GTF2A2, LRRC41, LSR, BCL6, CES3, MYL9, CDKN1A, CNOT3, CCDC93, EPX, ADAM5, AMD1, STK10, ALDOC
